Gene list: PABIR1
Species: Homo sapiens
Database: Harmonizome dataset LINCS L1000 CMAP CRISPR Knockout Consensus Signatures
Description: PP2A Aalpha (PPP2R1A) and B55A (PPP2R2A) interacting phosphatase regulator 1 (NCBI Entrez Gene Database, 116224)
Link: https://ncbi.nlm.nih.gov/gene/116224
Set type: gene perturbation
Association: gene-gene associations by differential expression of gene A following perturbation of gene B
Measurement: gene expression by L1000 assay

Increased expression (250):
EIF5, HSPB1, HOPX, SPRED2, DNAJA3, CCL20, XIC, C4BPA, CHI3L1, IFI6, FGG, AKR1C2, PPP1R3C, IL1R1, CP, SLC5A6, TFPI, CNN3, MT1G, CEBPA, ENAH, SC5D, TNFRSF12A, CXCL8, LBH,
TSC22D1, NNMT, MT1E, SLC38A2, HNMT, SFTPC, ASGR2, IKBKE, STEAP3, LIMS1, FGA, DCN, FTH1, CD52, THBS2, MT1X, DEPP1, ATP2B4, FN1, RGS16, VTCN1, ENC1, MT1M, BPIFA1, SLC34A2,
CLU, NUPR1, CEMIP, EIF2S3, APOC2, CCNB1IP1, SFTPB, KRT10, CTSB, EFNA1, COMT, KRT23, NFATC3, GALNT1, AHSG, TPST2, MT1F, IDH1, NEK7, FGB, SNX3, NEAT1, PUDP, AKR1C1, LMO3,
PLA2G2A, PERP, C1S, EFR3A, PLOD2, NEU1, SERPIND1, CSRP3, LY96, CYB5A, UBE2L6, CRTAC1, SIGLEC15, ATF3, PSMA5, SMURF2, PRDX4, NFAT5, CES1, HABP2, SERPINB2, TTR, SELENOF, SPON2, SOD2,
SFTPD, DPYD, RGS17, PECR, SPTSSA, TSPO, ASS1, TMBIM1, CMAHP, HSD17B12, SPINK2, ATP6V1D, MRPL57, CADM1, SINHCAF, ERGIC2, EPS8, HDAC9, GPX3, BCHE, H2AC25, SFTPA2, SLN, APOA2, CEL,
MT1H, SCRG1, UQCR11, DMBT1, TAGLN2, CD59, SLC2A6, S100A9, KRT7, TTC17, EMP1, CYB5R1, TMEM126B, ABCD3, DNAJC15, S100A8, LYRM4, LUM, NUDT9, RPS5, COX7A2L, MCFD2, PON3, ATP6V1F, ERGIC3,
DDIT3, NDUFB5, FGL1, NT5E, IFI27, ACOT9, CD9, MGP, SCGB1A1, TMEM14B, APOC1, CPB2, LRRC17, GPN1, GLRX, OVGP1, POLR2D, SNAI2, ALDH3A2, GGCX, CYP4B1, CD55, CRP, HEBP2, RND3,
CTBS, EIF5A, OSMR, CCNG2, TMEM223, APOB, PEG10, LST1, RALA, BIK, VTN, MFSD1, MRPL33, DCT, REEP5, CLEC2B, REXO2, MIR22HG, ATP5MJ, CTSA, UGP2, CD46, SERPINA7, ATP5MG, ITIH2,
CHI3L2, SERPINF1, FCN3, C1orf54, ARHGEF6, ZIC1, ELOVL5, EIF1AX, ECM1, DUSP11, LPAR6, GPRC5A, GLA, MRPL35, FAM162A, C3, F3, SSR3, MRPL48, HSPA6, RAB29, TPSAB1, ASAH1, GOLT1B, NDUFB1,
TMEM100, LTB, C6, PXMP4, ANXA4, AP1S2, MT1HL1, UFD1, CST6, TGFBI, MYL12B, PIPOX, CHAC1, DDT, C1RL, TMEM87A, GNMT, NSA2, TRAPPC3, S100A2, DEF8, RPS6KA3, STK39, CFB, SCAND1

Decreased expression (250):
TFF1, CA2, EEF1A2, RPS4Y1, NTRK2, SFRP1, ADO, TCN1, GRIA2, NTS, NELL2, CARMIL1, PTCH1, TFF3, CADPS2, SRC, PTPRN2, ANXA3, EIF1AY, CXCL14, ARPP19, HEPH, RUNX3, CXCL12, FABP4,
STK10, LIG1, GREB1, MATN2, PAK1, PAN2, RASA4, TPBG, XK, SNCA, EGR2, FOXM1, MYO5C, PRDX2, PBX1, SYT1, STXBP2, CCNF, FBXO11, KDM5D, HSPA2, PDZK1, ECPAS, SLC6A8, IGFBP4,
TLE4, SERPINA1, OLFM1, PLXNC1, MARCKS, ADCY1, SEMA6A, MYO1D, MNDA, PDZK1IP1, KCNJ16, CPB1, KIF23, HERC5, AOC1, MYBL2, PRC1, VWF, HNRNPM, CHGB, CEACAM5, EPB41L3, CD320, BASP1, CDC25B,
SEMA4D, CXCL1, KIF20A, LEFTY1, C5AR1, NPY1R, USP7, OLFM4, CDC20, AURKB, HNRNPAB, SLC2A4RG, LGALS13, HMGN5, PSAT1, SPINK4, S100P, HNRNPA2B1, PCDH9, PIP5K1B, CSGALNACT1, NLGN4X, SYNM, ARHGAP19, KPNA2,
ICMT, PRKD2, CYTIP, FGFR3, MDK, GPM6B, RET, GOLM1, MDFIC, SUB1, GOLGA8A, SCGB2A2, TNFSF13B, WDR6, RFC5, ENPP2, ASPM, ETS2, MYRF, ELAPOR1, SLAMF7, ADCY3, NR3C2, L1TD1, PIP4K2A,
SLC7A5, CLIC5, KIF15, SPINT2, PDK4, AGTPBP1, ARID1A, TRIP13, INSR, QKI, ATP8A1, KLF10, CXCL5, GNAI1, BIRC5, PNMA8A, BUB3, CDCA4, SPAG5, TSPAN8, PRKDC, MTA1, SAE1, ACADVL, SYNE2,
SPRY2, CIT, CBX5, H1-10, TOP2A, RPS6KA1, PLP1, COL4A5, SNRPA, PLK1, NUP62CL, TXLNA, UGT2B17, GALNT6, NUP62, PNPLA6, DDX3Y, NID2, TIMM17B, TMEM176B, TBC1D16, CDC42EP4, MARCHF8, PRKACA, SCG5,
ATP5F1B, CSTF2T, HOXC6, PRR5L, NR5A1, HMGB2, FRAT2, RNF10, FBXL7, CARM1, PNISR, ZYX, FABP5, SPOCK2, SMC2, CPT1A, ASF1B, HBB, VIM, YKT6, MSN, CPE, NCOR2, BUB1, TLCD3A,
FBN2, DLD, LRRC19, BCLAF1, C9orf40, CDC42BPB, HNRNPH3, BHLHE41, SORD, ADRA2A, ALDOB, IRAK1, PRUNE2, THAP9-AS1, ISOC1, LMNB2, TARP, NETO2, HNRNPU, DACH1, MUC2, CELSR2, RGS5, SORL1, CCDC22,
MACIR, CRABP2, SIRT3, POMZP3, MCM7, CCR7, DHRS11, RAMP3, ATP2A2, DNAJC12, ALDH3A1, AP2A2, IVNS1ABP, NOVA1, NR2F1, SMTN, GRB14, CALML4, NR2F2, GAB2, FCN1, ENPP4, ZSCAN18, GNAL, GCN1
